Organism: Homo sapiens
Source: Enrichr library LINCS L1000 Chem Pert
Set type: genes differentially expressed after treatment with a drug or compound
Resource: https://clue.io/

Up-regulated or higher (201):
ABCA1, ABCG1, ACADM, ACKR3, ADA2, ADD3, ADGRF5, ADH1B, ADIPOR1, AHSG, AKR1C1, AKR1C2, AKR1C3, ALB, ALDH5A1, ALDH6A1, ALDOB, AMFR, ANPEP, AOX1, AP2S1, APOA2, APOB, AQP1, ARL3,
ASAH1, ATF3, ATOX1, ATP6V0B, ATP6V1D, ATRAID, BBOF1, BLNK, BNIP3L, BSG, C4BPA, C7, CADM1, CALD1, CAV1, CAV2, CCL20, CCN1, CCN2, CD36, CD4, CD48, CD59, CFB, CFD,
CFI, CHMP4A, CILP, CLEC7A, CLIC2, CLU, COL1A1, COL4A3, COL5A2, CSF2RB, CTSO, CTSS, CTTN, CXCL10, CXCL13, CXCL2, CXCR4, CYBRD1, CYP4B1, DEFA4, DHCR24, DMD, DNPH1, DSE, DUSP1,
EFEMP1, EGR1, EGR3, EIF5A, ENPP2, ENTPD1, EPAS1, EPHX1, ERAP1, FABP6, FAS, FBN1, FGFR3, FGG, FMO2, FOLR1, FOS, FOSB, FZD6, G0S2, GAS6, GK, GPR183, GPX3, GSN,
GSTA1, GSTM3, H1-2, HBE1, HEG1, HEXA, HLA-DQA1, IDO1, IFI27, IFITM1, IFITM3, IGFBP2, IGFBP7, IGHM, IL1R1, ITM2A, KCNJ2, LAGE3, LAMP1, LAMP3, LAPTM4B, LOX, LRRC17, LYN, MAGEA12,
MAGEA3, MAGEA6, MAGT1, MCUR1, MDFIC, ME2, MEF2C, MMP9, MT1E, MT1F, MYL9, NQO2, NR4A1, NR4A2, NTS, OLFM4, OPTN, ORM1, OVGP1, PFN2, PLAGL1, PLPBP, PLS3, PLVAP, PROS1,
PSENEN, PSPH, RARRES2, RBKS, RBP1, RBP4, REEP5, RGL1, RGS5, RHOQ, RNF130, RRAGD, SCG2, SCGB1A1, SCNN1A, SDC2, SECISBP2L, SELENOP, SERPINA1, SERPINA3, SERPINA5, SERPINA6, SERPINE1, SERPINF1, SLC16A7,
SLC27A2, SLC2A3, SLC39A6, SNX10, SORT1, SSR4, ST6GALNAC2, STC1, TCF4, TCFL5, TDO2, TF, TFPI, TFPI2, TGFBI, THY1, TIMP3, TMBIM6, TMEM47, TMT1A, TPGS2, TSPAN7, TUSC3, UCP2, VAV3,
VTCN1

Down-regulated or lower (126):
- KPNA2 (karyopherin subunit alpha 2)
- LBR (lamin B receptor)
- CANT1 (calcium activated nucleotidase 1)
- TMX4 (thioredoxin related transmembrane protein 4)
- NUP62 (nucleoporin 62)
- TCN1 (transcobalamin 1)
- USP7 (ubiquitin specific peptidase 7)
- RNPS1 (RNA binding protein with serine rich domain 1)
- DUSP7 (dual specificity phosphatase 7)
- NRIP1 (nuclear receptor interacting protein 1)
- KRT14 (keratin 14)
- AHNAK (AHNAK nucleoprotein)
- DHX15 (DEAH-box helicase 15)
- CDCA4 (cell division cycle associated 4)
- SYT17 (synaptotagmin 17)
- CCNB1 (cyclin B1)
- DUSP6 (dual specificity phosphatase 6)
- KANK1 (KN motif and ankyrin repeat domains 1)
- PLK1 (polo like kinase 1)
- CENPA (centromere protein A)
- EMP2 (epithelial membrane protein 2)
- UTP3 (UTP3 small subunit processome component)
- YTHDF1 (YTH N6-methyladenosine RNA binding protein F1)
- POLE2 (DNA polymerase epsilon 2, accessory subunit)
- CBR3 (carbonyl reductase 3)
- ACBD3 (acyl-CoA binding domain containing 3)
- SPRR1A (small proline rich protein 1A)
- LDLR (low density lipoprotein receptor)
- TOB2 (transducer of ERBB2, 2)
- AURKA (aurora kinase A)
- MKI67 (marker of proliferation Ki-67)
- SOX9 (SRY-box transcription factor 9)
- ADO (2-aminoethanethiol dioxygenase)
- PNN (pinin, desmosome associated protein)
- CCNB2 (cyclin B2)
- CCNG2 (cyclin G2)
- PI3 (peptidase inhibitor 3)
- RASA1 (RAS p21 protein activator 1)
- RBM15 (RNA binding motif protein 15)
- SNRPB2 (small nuclear ribonucleoprotein polypeptide B2)
- DNAJB1 (DnaJ heat shock protein family (Hsp40) member B1)
- HOXA10 (homeobox A10)
- CCNA2 (cyclin A2)
- CDC25A (cell division cycle 25A)
- RIN2 (Ras and Rab interactor 2)
- SPRR3 (small proline rich protein 3)
- SNRPB (small nuclear ribonucleoprotein polypeptides B and B1)
- USP1 (ubiquitin specific peptidase 1)
- TACC2 (transforming acidic coiled-coil containing protein 2)
- HSPA8 (heat shock protein family A (Hsp70) member 8)
- RRS1 (regulator of ribosome synthesis 1)
- PCNA (proliferating cell nuclear antigen)
- MUC5B (mucin 5B, oligomeric mucus/gel-forming)
- FOSL1 (FOS like 1, AP-1 transcription factor subunit)
- DKK1 (dickkopf Wnt signaling pathway inhibitor 1)
- KDM3A (lysine demethylase 3A)
- SLC5A3 (solute carrier family 5 member 3)
- TCF7L2 (transcription factor 7 like 2)
- TIPARP (TCDD inducible poly(ADP-ribose) polymerase)
- FZD7 (frizzled class receptor 7)
- FOXJ3 (forkhead box J3)
- ATP1B1 (ATPase Na+/K+ transporting subunit beta 1)
- TUBB4B (tubulin beta 4B class IVb)
- NKX3-1 (NK3 homeobox 1)
- ARF6 (ARF GTPase 6)
- CEACAM5 (CEA cell adhesion molecule 5)
- ZNF22 (zinc finger protein 22)
- ZFP36L2 (ZFP36 like 2 zinc finger CCCH-type)
- JMJD6 (jumonji domain containing 6, arginine demethylase and lysine hydroxylase)
- TXLNA (taxilin alpha)
- NOP56 (NOP56 ribonucleoprotein)
- CDC25B (cell division cycle 25B)
- RANBP2 (RAN binding protein 2)
- NXT1 (nuclear transport factor 2 like export factor 1)
- ARHGEF3 (Rho guanine nucleotide exchange factor 3)
- RPL36AL (ribosomal protein L36a like)
- CREBBP (CREB binding lysine acetyltransferase)
- SLCO4A1 (solute carrier organic anion transporter family member 4A1)
- WSB1 (WD repeat and SOCS box containing 1)
- AMD1 (adenosylmethionine decarboxylase 1)
- TACSTD2 (tumor associated calcium signal transducer 2)
- RAB4A (RAB4A, member RAS oncogene family)
- GDF15 (growth differentiation factor 15)
- RNMT (RNA guanine-7 methyltransferase)
- AQP3 (aquaporin 3 (Gill blood group))
- DUSP4 (dual specificity phosphatase 4)
- SFN (stratifin)
- TFAP2C (transcription factor AP-2 gamma)
- RGS2 (regulator of G protein signaling 2)
- KEAP1 (kelch like ECH associated protein 1)
- CA12 (carbonic anhydrase 12)
- MAFF (MAF bZIP transcription factor F)
- PARP2 (poly(ADP-ribose) polymerase 2)
- S100A7 (S100 calcium binding protein A7)
- NDC80 (NDC80 kinetochore complex component)
- KIF14 (kinesin family member 14)
- USP22 (ubiquitin specific peptidase 22)
- CRK (CRK proto-oncogene, adaptor protein)
- ITGA6 (integrin subunit alpha 6)
- TOMM70 (translocase of outer mitochondrial membrane 70)
- SERPINB5 (serpin family B member 5)
- NGDN (neuroguidin)
- SRC (SRC proto-oncogene, non-receptor tyrosine kinase)
- BLCAP (BLCAP apoptosis inducing factor)
- CDC42EP4 (CDC42 effector protein 4)
- SUV39H1 (SUV39H1 histone lysine methyltransferase)
- METTL3 (methyltransferase 3, N6-adenosine-methyltransferase complex catalytic subunit)
- HSPB8 (heat shock protein family B (small) member 8)
- ISG20L2 (interferon stimulated exonuclease gene 20 like 2)
- SCEL (sciellin)
- RAP2B (RAP2B, member of RAS oncogene family)
- S100A10 (S100 calcium binding protein A10)
- HOXA11 (homeobox A11)
- ENC1 (ectodermal-neural cortex 1)
- ZNF185 (zinc finger protein 185 with LIM domain)
- MAT2A (methionine adenosyltransferase 2A)
- VAPB (VAMP associated protein B and C)
- TLE1 (TLE family member 1, transcriptional corepressor)
- BAG3 (BAG cochaperone 3)
- CTBP2 (C-terminal binding protein 2)
- HMGCS1 (3-hydroxy-3-methylglutaryl-CoA synthase 1)
- ADRB2 (adrenoceptor beta 2)
- KRT7 (keratin 7)
- WEE1 (WEE1 G2 checkpoint kinase)
- NOTCH2 (notch receptor 2)
- KHDC4 (KH domain containing 4, pre-mRNA splicing factor)

Gene set: LJP006 PC3 24H-BMS-387032-10
